Gene list: CPC014 A549 6H-s1266-10.0
Species: Homo sapiens
Database: Enrichr library LINCS L1000 Chem Pert
Set type: genes differentially expressed after treatment with a drug or compound
Resource: https://clue.io/

Up-regulated or higher (46):
- ADCY9 (adenylate cyclase 9)
- AGL (amylo-alpha-1,6-glucosidase and 4-alpha-glucanotransferase)
- ALDH3A2 (aldehyde dehydrogenase 3 family member A2)
- AOX1 (aldehyde oxidase 1)
- APEH (acylaminoacyl-peptide hydrolase)
- ATN1 (atrophin 1)
- ATXN2L (ataxin 2 like)
- BHLHE40 (basic helix-loop-helix family member e40)
- BTF3P11 (basic transcription factor 3 pseudogene 11)
- CA4 (carbonic anhydrase 4)
- CACNA1G (calcium voltage-gated channel subunit alpha1 G)
- CAPN10 (calpain 10)
- CAV2 (caveolin 2)
- CD4 (CD4 molecule)
- CLDN18 (claudin 18)
- CLN8 (CLN8 transmembrane ER and ERGIC protein)
- CRYZ (crystallin zeta)
- DLEC1 (DLEC1 cilia and flagella associated protein)
- EPHA3 (EPH receptor A3)
- EXOSC4 (exosome component 4)
- FAM182B (family with sequence similarity 182 member B)
- FGL1 (fibrinogen like 1)
- FSD1 (fibronectin type III and SPRY domain containing 1)
- GABPB1 (GA binding protein transcription factor subunit beta 1)
- GCLC (glutamate-cysteine ligase catalytic subunit)
- GTF2H2B (general transcription factor IIH subunit 2B (pseudogene))
- HDAC6 (histone deacetylase 6)
- ITGA7 (integrin subunit alpha 7)
- KAT8 (lysine acetyltransferase 8)
- KCNJ16 (potassium inwardly rectifying channel subfamily J member 16)
- KIAA0753 (KIAA0753)
- KIF15 (kinesin family member 15)
- LILRA5 (leukocyte immunoglobulin like receptor A5)
- NPRL3 (NPR3 like, GATOR1 complex subunit)
- PEX5L (peroxisomal biogenesis factor 5 like)
- PHC1 (polyhomeotic homolog 1)
- PIK3R3 (phosphoinositide-3-kinase regulatory subunit 3)
- PLPBP (pyridoxal phosphate binding protein)
- POU4F2 (POU class 4 homeobox 2)
- PPFIBP1 (PPFIB scaffold protein 1)
- PSMB5 (proteasome 20S subunit beta 5)
- SHTN1 (shootin 1)
- SOS2 (SOS Ras/Rho guanine nucleotide exchange factor 2)
- SYK (spleen associated tyrosine kinase)
- TRPM3 (transient receptor potential cation channel subfamily M member 3)
- UBR7 (ubiquitin protein ligase E3 component n-recognin 7)

Down-regulated or lower (44):
- ADCK2 (aarF domain containing kinase 2)
- ADCY2 (adenylate cyclase 2)
- ADRB1 (adrenoceptor beta 1)
- ADRB2 (adrenoceptor beta 2)
- AJAP1 (adherens junctions associated protein 1)
- AMZ2 (archaelysin family metallopeptidase 2)
- ANKRD36BP2 (ankyrin repeat domain 36B pseudogene 2)
- ASB4 (ankyrin repeat and SOCS box containing 4)
- ATF7IP (activating transcription factor 7 interacting protein)
- ATP6V1D (ATPase H+ transporting V1 subunit D)
- B3GALT1 (beta-1,3-galactosyltransferase 1)
- BTD (biotinidase)
- CBLB (Cbl proto-oncogene B)
- CD58 (CD58 molecule)
- CEP135 (centrosomal protein 135)
- CFLAR (CASP8 and FADD like apoptosis regulator)
- CHI3L1 (chitinase 3 like 1)
- CILP (cartilage intermediate layer protein)
- CNIH1 (cornichon family member 1)
- CORO1A (coronin 1A)
- CPNE6 (copine 6)
- CYLD (CYLD lysine 63 deubiquitinase)
- DHRS2 (dehydrogenase/reductase 2)
- DICER1 (dicer 1, ribonuclease III)
- DNPH1 (2'-deoxynucleoside 5'-phosphate N-hydrolase 1)
- DOCK6 (dedicator of cytokinesis 6)
- DPY19L2P2 (DPY19L2 pseudogene 2)
- EED (embryonic ectoderm development)
- ESRRA (estrogen related receptor alpha)
- FAM149B1 (family with sequence similarity 149 member B1)
- FEZ2 (fasciculation and elongation protein zeta 2)
- FPGS (folylpolyglutamate synthase)
- GDI2 (GDP dissociation inhibitor 2)
- GNPDA1 (glucosamine-6-phosphate deaminase 1)
- HADHB (hydroxyacyl-CoA dehydrogenase trifunctional multienzyme complex subunit beta)
- KLHL21 (kelch like family member 21)
- KNOP1 (lysine rich nucleolar protein 1)
- MBNL1 (muscleblind like splicing regulator 1)
- NUSAP1 (nucleolar and spindle associated protein 1)
- PHGDH (phosphoglycerate dehydrogenase)
- SIKE1 (suppressor of IKBKE 1)
- TMEM258 (transmembrane protein 258)
- XBP1 (X-box binding protein 1)
- ZNF813 (zinc finger protein 813)
